Organism: Homo sapiens
Source: Enrichr library LINCS L1000 Chem Pert
Set type: genes differentially expressed after treatment with a drug or compound
Resource: https://clue.io/

Up-regulated or higher (73):
CCDC144A, DDR1, RGS5, GNAI3, CCNA1, CCND1, NPY, BABAM2, COPE, CA4, ZNF451, GYPA, ARHGAP28, HFE, NUP62, RETREG2, APOE, CA12, FERMT2, CDK13, CCND2, NABP2, CREBZF, MELK, MTERF3,
RAB3GAP2, BMP15, ARID1A, GLE1, CCNA2, NPAS2, H4C4, IGHM, NR3C2, HERC6, PTPRC, PROS1, DMTN, RASA1, TMEM97, GRM1, ENPP1, EZH1, MRPL33, HDAC6, DDX52, CNNM3, DSG2, POU5F1P4, GRK6,
EXOG, NUDCD3, CDC14B, TMEM230, AURKA, DAG1, HNRNPH2, DR1, ANO2, ANK1, ADAMTS7, DNAH3, AHCYL2, EIF4EBP2, GADD45A, GNB5, ZNF586, PLS1, CHRDL1, CNOT4, TAF7L, CREBBP, PTK2B

Down-regulated or lower (50):
ACVR1, ARHGAP25, ARHGAP32, ATP2A3, ATP2B1, AURKA, BBIP1, BCKDK, BCL10, BHLHE40, CADM4, CDC14A, CGA, CLN8, CYP2A7P1, DMAC2L, DNAJC6, DTNA, FGA, FKBP1A, GPRASP3, H3C8, HAVCR1, HINT1, HMBS,
HRH3, ID3, ID4, IFNA14, IL1A, JMJD6, KNG1, LPCAT4, LYRM1, METRN, NPAS2, NUSAP1, PCLAF, PCM1, PLEKHH3, PPFIBP2, PRDX6, PTGDR, RFX5, SF1, SH3BP5, TRMT5, UBE3C, ZNF79, ZNHIT6

Gene list: CPD003 PC3 6H-vorinostat-10.0
